Experiment: NFIA DEFICIENCY MOUSE GSE4623 CREEDSID GENE 666 UP
Species: Mus musculus (genes given as human orthologs)
Database: ChEA3 benchmark signatures
Content: genes that go up after a single transcription factor is knocked out, knocked down or overexpressed (GEO study)

Genes (339):
AARS1 ABHD16A ACHE ACO2 ACTA1 ACTB ADD1 ADGRL1 ADPRH AGRN AHCYL1 AKR1A1 ALDOA ALG2 ANXA2 AP2B1 AP2M1 APC APCDD1 APOD APOE APP ARF1 ARF4 ARHGAP39
ARHGDIA ARID1A ARIH1 ARL2BP ARL4C ARNT2 ARPC3 ATP13A2 ATP5F1A ATP5F1C ATP5F1E ATP5IF1 ATP5PO ATP6V1G1 ATP9A ATXN10 BANF1 BASP1 BCAR1 BMP7 BRK1 BROX BSG BZW2 C1QC
CACNB3 CALM2 CALM3 CD200 CDK5R1 CELF2 CFL1 CIRBP CKB CLDN5 CLPTM1L CLTC CNIH2 COA3 COL1A1 CORO1C COX5B COX6A1 COX7B COX7C CPE CSNK1G2 CST3 CTNNB1 CTPS1
CTSL CUL1 CUL3 CYC1 CYFIP2 DAB2IP DCN DDAH2 DDIT4 DENND5A DLD DNAJC5 DNM1 DPYSL3 DYNC1H1 DYNLL2 EBF3 EEF1A1 EEF1A2 EEF2 EHMT2 EID1 EIF1 EIF3C EIF3D
EIF3G ELOB ERGIC1 ERGIC3 ERH EVL FASN FBXO21 FDPS FKBP1A FKBP1B FLII FLOT1 FOXG1 FTH1 FYN GABRB3 GAP43 GAPDH GLO1 GNAI3 GNAS GNAZ GNG3 GRINA
GSK3A GSPT1 GTF2I H1-0 H19 H2AC6 H2AZ1 HDAC2 HINT1 HMGCS1 ID2 INA JUND KCTD12 KDELR1 KIF1A KIF5C LAPTM4A LARP1 LGALS1 LMNB1 LMTK1 LRRC58 LRRC59 LSM8
LY6H MAN2C1 MAP1LC3A MAP1LC3B MAP2 MAPK9 MAPT MARCKSL1 MDH2 MEG3 MEST MLF2 MPRIP MRFAP1 MYL12B NANS NAPA NCDN NDFIP1 NDN NDRG4 NDUFA9 NDUFAB1 NDUFB8 NDUFB9
NDUFS1 NDUFS3 NDUFV3 NECAP1 NEFL NELL2 NF2 NFIB NOP10 NPTN NRDC NSF OCIAD1 OLFM1 PABPC1 PABPN1 PACSIN1 PAFAH1B1 PALM PAPSS1 PARK7 PBX3 PCBP4 PCDHGA10 PCSK1N
PDHB PFN2 PGAM1 PHB2 PIP5K1C PISD PKM PKP4 PLD3 PLXNA2 POLR2M POU3F3 PPIA PPM1G PPP1CC PRDX1 PRKACA PRKCSH PRMT1 PRPF8 PRRC1 PSMA6 PSMB2 PSMB6 PSMB7
PSMC2 PSMD13 PTMA RAB7A RABAC1 RAC1 RAF1 RAMP1 RAN RAP1GDS1 RBM3 RBM42 REEP5 RNASEK RND2 RNF14 RNF19B RNF208 RNF5 RPL13 RPL18 RPL21 RPL22L1 RPL28 RPL37A
RPL5 RPS2 RPS26 RPS28 RPS3 RPS7 RRAGA RRP7A SAMD10 SDHB SDHC SDHD SELENOF SEMA6D SERPINI1 SGIP1 SH3BP5 SH3GL1 SKP1 SLC12A4 SLC22A17 SLC25A4 SLC32A1 SLC6A1 SLC6A9
SLC7A5 SMAD1 SMAP1 SMARCA4 SMDT1 SNAP91 SNRPD2 SNX3 SOX2 SOX4 SPARC SPARCL1 SPIN1 SPOCK2 SPP1 SPTAN1 SRM SRSF11 SSR3 SST ST8SIA2 STMN1 STX12 STX7 SULT4A1
SYNGR1 SYT1 SYT11 TAGLN2 THRAP3 THY1 TLE5 TMEM119 TMSB10 TRAPPC4 TRIM28 TSPAN5 TSPYL4 TUBB2A TUBB4A U2AF1 UBA1 UBB UBC UBE2N UBE2V1 UBQLN1 UBQLN2 UQCRC1 UQCRQ
USP22 VAMP2 VBP1 VPS72 WDR13 WDR6 WNT7B WSB2 XIST YWHAG YWHAH YWHAQ ZIC1 ZNRD2
